JUN SIRNA PC3 HUMAN GSE53470 RNASEQ DOWN
Homo sapiens, ChEA3 benchmark signatures

Content: genes that go down after a single transcription factor is knocked out, knocked down or overexpressed (GEO study)

Genes (476):
AARS1, ABLIM3, ACO2, ACTG1, ADAM19, AGO2, AHNAK, AHNAK2, AJUBA, AKAP12, AKT1, ALCAM, ANKRD11, ANLN, ANXA1, ANXA11, ANXA2, ANXA5, AOX1, AP2M1, AP3D1, APOBEC3C, APP, ARF1, ARHGAP11A,
ARHGAP29, ARHGDIA, ARPC1A, ARPC1B, ATF4, ATN1, ATP5F1A, ATP5F1B, ATXN2L, ATXN7L3, AXL, BAG6, BAZ1B, BCAR3, BCL2L1, BCL9L, BIRC5, BLTP2, BRD4, C2CD2, CALB1, CALM3, CAPN1, CAPN2, CARS1,
CAV1, CCN1, CCND1, CCT2, CCT5, CCT7, CDC25B, CDC37, CDC42BPB, CDC42EP1, CDCA4, CDCP1, CDH11, CDR2L, CENPB, CFL1, CHAC1, CHD3, CHD4, CHML, CKAP5, CLDN4, CLIC1, CLIP2, CNKSR3,
CNOT12, COL1A1, COL5A2, CORO1C, COTL1, CSDE1, CSE1L, CTDSP2, CTSB, CTTN, CYFIP1, CYTH3, DBN1, DCAF7, DCTN1, DDB1, DDX21, DEK, DENND3, DHX30, DLG5, DNAJC5, DNMT1, DNPEP, DPP9,
DRAP1, DSTN, DUSP4, DUSP5, DVL1, DYNC1H1, EEF1A1, EEF1A2, EEF1D, EEF1G, EEF2, EFNB1, EFTUD2, EHD1, EHD4, EIF2S3, EIF3B, EIF3C, EIF3CL, EIF3G, EIF3H, EIF4A1, EIF4B, EIF4EBP1, EIF4G1,
EIF4G2, EIF4H, EIF5, EIF5A, EIF6, EMP1, ENTREP3, EPHA2, EPN1, ERRFI1, ETV4, EXOC7, EZR, FADS1, FADS2, FAM120A, FHL2, FKBP1A, FKBP8, FLII, FLNA, FLNB, FLOT1, FN1, FOSL1,
FOXK2, FOXM1, FSCN1, FST, FTH1, FTL, FUS, FZD8, GATAD2A, GCN1, GDF15, GLUL, GM2A, GNA12, GNAI2, GNAS, GNB1, GPRC5A, GRN, GTF2I, H1-0, HAS3, HDGF, HDLBP, HIPK2,
HMGA1, HMGXB3, HNRNPA1, HNRNPA2B1, HNRNPC, HNRNPK, HNRNPU, HOOK1, HOXB13, HPCAL1, HSF1, HSP90AA1, HSP90AB1, HSPA9, HSPG2, HUWE1, IDH3B, IER2, IER3, IFRD2, IGF2BP2, ILF3, IMPDH2, INPPL1, IPO4,
IPO5, IPO7, IRAK1, IRF2BPL, IRS1, ITGA3, ITGB4, ITPR3, IVD, JUP, KAT6B, KDM5C, KIAA1191, KIF1C, KPNB1, KRT19, KRT75, KTN1, LAMA5, LARP1, LDHA, LDLR, LINC00598, LMNA, LMO7,
LONP1, LRRC59, LTBP1, MAF1, MAP4, MAP4K4, MAPKAPK3, MARCHF8, MARS1, MAVS, MCAM, MDH2, MFN2, MGLL, MKNK2, MLLT1, MLXIP, MPRIP, MT-ATP6, MT-ND1, MT-ND2, MT-ND5, MTA1, MTATP6P1, MTDH,
MTRNR2L1, MTRNR2L10, MTRNR2L12, MTRNR2L8, MYC, MYH9, MYO1E, MYOF, NACC1, NBPF1, NCOR2, NDUFS1, NDUFV1, NEDD4L, NEFL, NES, NF2, NFIX, NIBAN2, NME2, NONO, NPAS2, NPC1, NPM1, NRIP1,
NSD2, NT5DC2, NUCLEOLIN, NUMA1, OAZ1, OGDH, PA2G4, PABPC1, PAICS, PALM2AKAP2, PARP1, PCBP2, PDAP1, PEG10, PGM5, PHACTR3, PHB1, PHGDH, PHLDA1, PIK3R2, PKM, PKP1, PLAT, PLAU, PLCD3,
PLEC, PLS3, POLR1G, POLR3A, PPIA, PPIF, PPL, PPM1G, PPP1R14B, PPP1R15A, PPP1R9B, PPP4R1, PPP6R1, PRDX5, PRELID1, PRKDC, PRPF8, PRRC2A, PRRC2B, PRRC2C, PSMD2, PTK2, PTMA, PTMS, PTPN11,
PXDN, PYCR1, PYGB, RACK1, RAD23A, RALBP1, RAN, RANGAP1, RBCK1, REPIN1, RHOA, RMRP, RNF10, RNF187, RNF26, RNF44, RPL11, RPL12, RPL13A, RPL14, RPL15, RPL18, RPL18A, RPL19, RPL23,
RPL27A, RPL28, RPL29, RPL3, RPL32, RPL4, RPL5, RPL6, RPL7A, RPL7L1, RPL8, RPLP0, RPLP2, RPS10, RPS11, RPS14, RPS16, RPS18, RPS2, RPS23, RPS2P5, RPS3, RPS4X, RPS5, RPS6,
RPS7, RPS8, RPSA, SCRN1, SDC1, SEC14L1, SEC24C, SEMA4B, SERBP1, SERF2, SET, SF3B2, SH3BGRL3, SHISA3, SHMT2, SLC1A5, SLC20A1, SLC22A5, SLC25A21, SLC25A39, SLC25A5, SLC25A6, SLC35E2B, SLC39A14, SLC3A2,
SLC4A11, SLC5A3, SLC7A1, SLC7A5, SMARCA4, SMC4, SMG5, SNF8, SNRNP200, SNRPB, SOD3, SON, SPAG9, SPDEF, SPIRE1, SPTAN1, SPTBN1, SPTBN2, SQSTM1, SRC, SREBF2, SRRM2, SSRP1, ST3GAL1, STAU1,
STC2, SULF2, SUPT16H, TACC1, TCOF1, TIMP2, TLE5, TLN1, TM4SF1, TMEM200C, TMSB10, TMSB4X, TNNT1, TNPO2, TNRC18, TOP1, TPD52L2, TPM3, TRIB3, TRIM25, TRIM8, TSPAN15, TXNRD1, UBA1, UBC,
UBE2QL1, UBTF, ULK1, UQCRC1, USP19, USP22, VARS1, VDAC2, VOPP1, WASF2, WDR1, XPO1, XRCC5, XRCC6, YARS1, YBX1, YWHAE, ZCCHC24, ZFP91, ZMIZ1, ZNF358, ZNF496, ZNF503, ZNF598, ZSWIM8,
ZYX
